Gene set: LJP005 MCF7 24H-linsitinib-10
Species: Homo sapiens
Database: Enrichr library LINCS L1000 Chem Pert
Set type: genes differentially expressed after treatment with a drug or compound
Resource: https://clue.io/

Up-regulated or higher (55):
ABCC3, ACKR3, AKR1B10, AKR1C1, AKR1C2, ALDH3A1, ANXA4, AREG, ARHGAP12, BTG1, C1QA, C1QB, CAMK2N1, CD163, COLEC12, CXCL9, CYP1A1, DDIT4, DHRS3, DUSP1, EFNA1, ERBB3, FABP4, FOXO4, GCLC,
GPX3, H2AC6, HBP1, HMOX1, ID1, IGSF3, KLHL24, KYNU, LOC728855, MAP2K5, MARCHF6, MGLL, MMD, MXI1, PDK4, PERP, RAP1GAP, SAT1, SMAD3, TARBP1, TBC1D8, TFPI2, TIPARP, TNS3, TPP1,
TSKU, TSPAN7, VAT1, VSIG4, ZFAND5

Down-regulated or lower (19):
PBK, TGFBR3, ADAM19, COL5A2, HERC5, ERGIC2, AMMECR1, PRSS23, PRDX2, DNM1L, HOXC6, PHLDA2, E2F2, IFIT1, TNNT1, CDC25A, SFN, NAT1, CCNE2
